Organism: Homo sapiens
Source: Enrichr library Sciplex Drug Perturbation Signatures 2025
Set type: genes differentially expressed after treatment with a drug or compound
Resource: https://jaspar.elixir.no/

Up-regulated or higher (499):
AARS1, ABCB8, ABL1, ACOT13, ACTG1, ACTN4, ACTR2, ACVR1, ADAMTS3, ADD3, ADGRL1, ADNP, AFG1L, AFG2B, AGO2, AHI1, AIG1, ALDH1A2, AMBRA1, ANK1, ANXA1, ANXA7, AOPEP, AP4M1, APLP2,
ARHGAP15, ARHGAP17, ARHGAP21, ARHGAP5, ARHGAP6, ARHGEF2, ARID1A, ARID3A, ASXL2, ATAD2, ATP11B, ATP5F1B, ATP5PB, ATP5PD, BACH2, BAHD1, BCL2L13, BCOR, BDP1, BICD1, BIRC6, BRD4, BTBD7, CALN1, CAMKMT,
CAPZA2, CAPZB, CAVIN1, CBFA2T3, CBFB, CCDC91, CCM2, CCT3, CDK5RAP2, CDKAL1, CDKL1, CELF1, CENPP, CEP162, CEP20, CFAP251, CHCHD3, CHD1, CHD4, CHD7, CIAO1, CLOCK, CNKSR3, CNOT4, CNOT6L,
CNTRL, COQ4, CPEB4, CREB3L1, CRPPA, CRTC1, CSNK1A1, CTPS1, CTSC, CUL1, CUL4A, CUX1, CYRIB, DCAF1, DCAF10, DCAF17, DEK, DGUOK, DIAPH1, DIAPH3, DLG1, DLGAP3, DNA2, DNAJC6, DNAJC8,
DNPEP, DPY19L4, DTL, DUSP16, DYM, E2F3, EDARADD, EDC3, EEA1, EFL1, EIF1, EIF3G, EIF3H, EIF4B, EIF4G3, EIF6, ELAPOR2, ENPP3, EPS15, ERBIN, ERCC1, ERCC3, ERO1A, EVI5, EXO1,
EXOC4, EXOC6, EZR, FAF1, FANCA, FANCC, FANCL, FBXL17, FBXO22, FBXW7, FCHSD2, FKBP5, FLNA, FNBP4, FOXRED2, FTH1, FTL, FXYD5, GAB2, GAPVD1, GATAD2A, GCN1, GGA1, GKAP1, GLO1,
GMDS, GNGT1, GOLGA1, GOLGA2, GOLM2, GPCPD1, GPS1, GRAMD4, GRAP2, GTF3A, HDAC4, HLTF, HNRNPA1, HNRNPD, HNRNPH1, HNRNPU, HSP90AB1, IFT88, IGF2BP1, IKZF4, IL12RB2, INPP5B, INTS4, IPO9, IQGAP1,
IQGAP2, KAT6B, KATNIP, KCMF1, KCNH2, KCNQ5, KIAA0586, KIF13A, KIF20B, KLHL20, KLHL23, KMT2A, KMT2D, KNOP1, KPNA4, KPNB1, KTN1, KYNU, LAMTOR4, LARP1, LARP1B, LETMD1, LMBR1, LRBA, LRIF1,
LRIG1, LRPPRC, LYRM7, MACF1, MACROD2, MAD1L1, MAN1A1, MAP2K2, MAP3K4, MAP3K5, MAPK1, MAPKAP1, MARCHF6, MBD4, MDC1, MECR, MED15, MEF2A, MEIOB, METAP2, MIB1, MIPOL1, MKI67, MMADHC, MRPL13,
MTDH, MTHFD1, MTHFR, MYADM, MYB, MYH10, MYO18A, NAA50, NARS1, NCALD, NCAPD2, NCOA1, NDUFB2, NDUFS1, NELFCD, NETO2, NFIA, NIBAN2, NIPBL, NKTR, NLK, NMU, NOL9, NONO, NQO2,
NR6A1, NSMAF, NSUN4, NT5C2, NUCB1, NUDT19, NUDT3, NUP153, NUP62, NUP98, NUSAP1, OLA1, OS9, OSBPL8, OSBPL9, P2RX1, PA2G4, PACS1, PAN3, PARP1, PCGF6, PCNX4, PDCD11, PDE3B, PDS5B,
PDSS2, PDZD8, PFKFB4, PGPEP1, PHACTR2, PHF21A, PHF8, PHIP, PIBF1, PJA2, PKN2, PLIN4, PMM2, PNISR, POLA2, POLR3A, POMGNT1, PPIE, PPP1R9B, PRAME, PRDM2, PRKCA, PRKCB, PRKCQ, PRKCSH,
PRKDC, PRRC2C, PSMD1, PSME3IP1, PSPC1, PTGES3, PTP4A2, PTPN11, RAB31, RABEP1, RABGAP1L, RAD51B, RANBP9, RAP1A, RB1CC1, RBBP4, RBBP6, RBFOX2, RBM15, RBM6, RBSN, RCAN1, RDX, RESF1, REV3L,
RFWD3, RIPOR3, RNF138, RNF38, RNFT2, RNGTT, RNPS1, RPF2, RPL11, RPL14, RPL15, RPL23, RPL27, RPL32, RPL35A, RPL38, RPL7, RPL8, RPLP0, RPLP1, RPN1, RPS16, RPS19, RPS2, RPS21,
RPS3, RPS5, RPS6, RPS6KB1, RPS6KC1, RPS7, RPS8, RPS9, RRP1B, RSRC2, RTN4IP1, SACK1D, SBF2, SCFD2, SCLT1, SEC24B, SECISBP2, SEL1L3, SENP5, SENP6, SEPTIN9, SERTAD2, SET, SF3B2, SFMBT2,
SHLD2, SIPA1L1, SLC12A2, SLC19A1, SLC20A1, SLC25A13, SLC35F2, SLC6A4, SLF1, SMARCAD1, SMC4, SMCHD1, SMIM44, SMOC2, SNX13, SNX25, SNX27, SNX9, SORBS1, SORCS1, SOX6, SPC25, SPCS3, SPG11, SPIDR,
SPRED2, SPTBN1, SRRM1, SRSF4, SSH2, SSU72, ST3GAL3, STAG2, STAM, STEAP1B, STON2, STRBP, STT3B, STXBP5, SUB1, SUGCT, SUGT1, SUPT3H, SYCP2L, SYMPK, TADA2A, TAF1D, TAF3, TBC1D14, TBC1D31,
TBC1D5, TBXA2R, TCF7L2, TERF2IP, TGFBR1, TGFBR3, THADA, THOC1, THOC2, TIAL1, TM9SF4, TMBIM1, TMCC1, TMED10, TMEM161A, TMEM164, TMEM87A, TNFRSF1B, TNRC6B, TOP2A, TPK1, TRAF3, TRAM2, TRAP1, TRAPPC9,
TRIT1, TRPS1, TSC22D4, TTC28, TTF2, TUBD1, TUT4, TXNRD1, TYMS, TYW1B, UBAC2, UBB, UBE2K, UBE2T, UBR3, UBR5, UGGT1, UQCC1, UQCRH, USP33, USP48, UTRN, UXT, VPS41, VRK1,
VTI1A, WAPL, WDR33, WDR4, WDR43, WDR70, WDR89, WDSUB1, WWOX, XPO1, XPO4, XPO5, XPO6, XYLB, YES1, YIF1B, ZBTB44, ZFPM2, ZFYVE28, ZNF106, ZNF431, ZNF777, ZSWIM6, ZWILCH

Down-regulated or lower (498):
PLAGL1, SETD5, GPC5, ARID2, ANP32B, MEIS2, TUBB4B, BTRC, ANKRD28, MTREX, TNPO2, TTC19, PPIP5K2, TRIR, FASTKD1, SETX, ARL15, MAP2K1, CRK, CLIP1, ADD1, SLC25A37, EYA3, VPS53, CCAR1,
LARS1, WTAP, P4HA1, RAD54L, ARIH1, CCNY, MASTL, DNAJC9, RFESD, MVD, KAT2B, MPHOSPH9, USP24, KDM2A, RERE, USP9X, YWHAZ, ANKS1A, RAB14, TTC7B, RTN3, SUMO2, RTN4, PLD3, TGFB1,
RAB3GAP2, HIBCH, SDHAF3, CYP20A1, CATSPER2, MED12, ITGB5, ASH2L, STX3, ATG13, BNIP3L, TENM1, GTPBP4, NFAT5, METTL8, TRIM37, MRI1, SPATS2, DNAJC7, CSTPP1, ACO2, BPTF, GPBP1L1, CEP57, RBBP7,
SSR4, GTF2H1, LRRC8B, PKP4, EFR3A, PTK2B, PTCD3, FBXO17, TRMU, GRB10, S100PBP, RAB1A, NUP160, RELN, MBD5, POFUT1, RABEP2, METTL5, RPL10A, EP300, USP34, GLG1, ECPAS, KLHDC10, ANP32A,
BAZ1B, TBC1D32, ATAD2B, NSRP1, TMEM165, RPS24, ODF2, CDC123, POLA1, ASH1L, KPNA6, PRELID2, MAPKBP1, ZDHHC13, KMT2C, CTBP2, CD2AP, CLIC4, ZFAND3, SF3B3, TNPO3, TMEM135, SLC38A1, ADPGK, HNRNPM,
SFPQ, SRP72, LDLR, EIF3B, RAB5A, RPL5, CYFIP1, CSE1L, BRWD1, CREBBP, RUFY1, BAZ1A, CEP95, CASS4, KLHL18, PPP2R5C, NLRP1, MAP3K14, SULF2, UBP1, NRIP1, SNRNP70, PHC3, PPP2R5E, RHBDD3,
ABL2, FBXL4, DNAH14, BCAT1, ANO10, USP4, NEMF, ZNF638, PRMT7, BRCA1, COP1, SCAP, CCDC138, USP47, UBE2R2, H2AC6, SLC2A3, ZCCHC14, CALU, DIS3, SND1, RASSF3, KIAA0232, UBXN2A, TNKS,
CCND3, PSMD2, GSK3B, MAPRE2, NR3C1, RPS29, GCC2, THRAP3, HUWE1, SOS1, HSPB1, H2AZ2, MOSMO, PTH2R, POLK, ACIN1, MAP4, RAB7A, HS2ST1, ARF4, RSBN1, DFFA, EZH2, LSM14A, BRAF,
RSRC1, SPIRE1, ANO6, RFX2, H4C8, NEBL, PPIB, FAM13B, AGO1, N4BP2L2, FAM222B, GLUL, BCAS3, UBE3D, RUNX1, ZNF804A, HYCC1, TFB1M, UBE2L3, PARK7, RPL19, DHX9, AFG2A, COX6C, JPT1,
SLC25A3, VCL, SLC39A11, ZNF207, TFRC, MGAT5, ADAMTS14, NDUFS4, CYBA, RHBDD2, GPATCH8, SLC2A1, CLCN7, SLA2, VPS8, FAM13A, MFSD11, LBR, CFAP161, CDC42BPA, RABGAP1, FHIT, PIAS1, DYNLL1, DIP2B,
TAOK3, RNF169, HDAC8, CARD11, FAM171A1, SYNJ2, RAB11FIP1, PDS5A, MAP4K3, NF1, DIP2A, SPPL3, IARS1, CEP250, EFCAB14, PLCL1, FBXL13, SOAT1, SLC1A5, TNNT1, HELZ, PPFIA1, RNF145, SATB2, EPB41,
SKAP2, HELQ, DSPP, SLC25A12, TMEM131L, NAV1, RPS17, PDE8A, RAB9A, UBE2H, SQLE, PTGES2, UPF2, RABGEF1, SMAP1, MBTPS1, SCN9A, ATP6V1E1, PKM, INTS7, ILRUN, PCSK7, RIC1, QRICH1, RNF157,
TVP23B, CNST, TUSC3, TSC2, HIP1, ESYT2, EIF3I, FAM168A, HSPA4, CYB561, RFX3, GTF3C2, CREB3L2, TRPM7, PPP1CA, PDCD6, AGO3, FNDC3A, ELOVL6, LIMA1, UVRAG, WASF2, MED13, VAPA, ZBTB40,
MARK3, NCOR2, DPP8, FGF13, BMAL2, TIAM2, ISYNA1, ATP1B3, FBXW11, TOP3B, DYNC1H1, PRPSAP2, ATXN2, RNASE3, ATP13A3, NUP210, HSPA5, FAM168B, RNPEP, PCDHB16, GSTP1, CMIP, SLC5A3, NAF1, ARL8B,
MON2, ZNF609, TELO2, LUC7L2, RPS6KA1, RAB10, ESRRA, CPED1, UPF3B, RPL30, IREB2, ZNF445, KCTD20, NSMCE2, DRC8, PUM2, GNPDA1, REEP3, ANKIB1, SCAI, TTC17, ANKRD11, TDRD3, WAC, MPZL1,
FDPS, UBXN7, ATG5, DARS1, ARHGEF11, ELP6, SEC24D, BMP2K, CEP350, PRPF8, KRT8, SEC31A, ATL2, KDM3B, RABEPK, BMPR2, NCOA3, RAPGEF2, SCAF11, KIF14, HNRNPR, SRSF10, ESRRB, MROH1, MBNL1,
STIM2, KANSL1, TOP1, DNAJC10, ICE1, MKLN1, SMC3, YEATS2, TCAIM, OGA, ZBTB7A, DCAF6, PPP3CA, NSD2, SMARCC1, IMMT, PRKAA1, C2CD2, MTCL1, LCORL, KDM6A, TNIK, PSEN1, PRMT5, NCKAP1,
VARS1, STAU1, BCL2L1, NDUFV3, IL6ST, CRLF3, CLN6, ORAI2, VPS13B, ARHGAP11B, DENND1A, HOMER1, ITFG2, EVL, SCARB1, MINDY2, SLC25A16, MORC3, AFF1, GFPT1, TBL1X, MCU, CBL, GOLGA4, CDC5L,
SCYL1, XRCC5, ADGRE5, TCP1, ILF3, PSMD5, EHBP1, TRIM5, OGDH, SLC25A21, BCL7A, CTNNA1, ATF7IP2, TASOR2, AK1, GDI2, GOLIM4, ZNF451, CPEB1, RAD21, UBA6, TBC1D22A, CCDC12, TIMP1, MECP2,
KIAA1958, KDM4B, CSNK2A2, UBE2D2, HP1BP3, SYTL2, SH2B3, PSME4, RDH11, TET1, TPM3, PFKFB3, AP1G1, TFCP2, RHD, UGDH, TLN1, PDIA3, CKB, PROC, HBE1, STMN1, SUSD1

Set: K562 PF-3845 1ΜM 24H
